Gene set: CPC015 PHH 24H-nsc 663284-10.0
Species: Homo sapiens
Database: Enrichr library LINCS L1000 Chem Pert
Set type: genes differentially expressed after treatment with a drug or compound
Resource: https://clue.io/

Up-regulated or higher (57):
- CDK10 (cyclin dependent kinase 10)
- MAPKBP1 (mitogen-activated protein kinase binding protein 1)
- NPBWR2 (neuropeptides B and W receptor 2)
- PPIG (peptidylprolyl isomerase G)
- TSEN2 (tRNA splicing endonuclease subunit 2)
- F7 (coagulation factor VII)
- ARL2BP (ARF like GTPase 2 binding protein)
- BAZ2A (bromodomain adjacent to zinc finger domain 2A)
- RRP12 (ribosomal RNA processing 12 homolog)
- LDAH (lipid droplet associated hydrolase)
- PDIA6 (protein disulfide isomerase family A member 6)
- ECEL1 (endothelin converting enzyme like 1)
- NR4A3 (nuclear receptor subfamily 4 group A member 3)
- DUSP1 (dual specificity phosphatase 1)
- DPY19L2P2 (DPY19L2 pseudogene 2)
- HNRNPH2 (heterogeneous nuclear ribonucleoprotein H2)
- LPAR2 (lysophosphatidic acid receptor 2)
- HCG4B (HLA complex group 4B)
- AAK1 (AP2 associated kinase 1)
- ARID4B (AT-rich interaction domain 4B)
- RREB1 (ras responsive element binding protein 1)
- EPS8 (EGFR pathway substrate 8, signaling adaptor)
- BABAM2 (BRISC and BRCA1 A complex member 2)
- KNOP1 (lysine rich nucleolar protein 1)
- DNTTIP2 (deoxynucleotidyltransferase terminal interacting protein 2)
- CRY2 (cryptochrome circadian regulator 2)
- EIF4B (eukaryotic translation initiation factor 4B)
- GTF2IRD1 (GTF2I repeat domain containing 1)
- PLEKHH3 (pleckstrin homology, MyTH4 and FERM domain containing H3)
- CTSB (cathepsin B)
- ACSL5 (acyl-CoA synthetase long chain family member 5)
- ZNF586 (zinc finger protein 586)
- CEP135 (centrosomal protein 135)
- ALDH3B1 (aldehyde dehydrogenase 3 family member B1)
- DNAJB1 (DnaJ heat shock protein family (Hsp40) member B1)
- IGFBP2 (insulin like growth factor binding protein 2)
- AREG (amphiregulin)
- ANAPC5 (anaphase promoting complex subunit 5)
- ARG2 (arginase 2)
- DOCK9 (dedicator of cytokinesis 9)
- SMYD3 (SET and MYND domain containing 3)
- PRDM16 (PR/SET domain 16)
- PMP22 (peripheral myelin protein 22)
- COPS8 (COP9 signalosome subunit 8)
- FEZ2 (fasciculation and elongation protein zeta 2)
- AP1M2 (adaptor related protein complex 1 subunit mu 2)
- DNPH1 (2'-deoxynucleoside 5'-phosphate N-hydrolase 1)
- UBE3B (ubiquitin protein ligase E3B)
- GTF3A (general transcription factor IIIA)
- MPC1 (mitochondrial pyruvate carrier 1)
- EIF3G (eukaryotic translation initiation factor 3 subunit G)
- ARHGAP25 (Rho GTPase activating protein 25)
- MYO1F (myosin IF)
- FDFT1 (farnesyl-diphosphate farnesyltransferase 1)
- ARL6IP4 (ARF like GTPase 6 interacting protein 4)
- HFE (homeostatic iron regulator)
- ACSBG1 (acyl-CoA synthetase bubblegum family member 1)

Down-regulated or lower (70):
IL6ST, SCP2, NRIP1, NRF1, FSD1, LZTS1, ENOPH1, ATP5MJ, CPNE3, TM9SF2, PGAM1, LRP3, PAIP1, LINC01565, CCNA2, ATP6V0C, ATP5PO, ASAP2, LLPH, OXA1L, KLHL26, NUP133, TAF7L, STAT5B, CASP1,
ARHGDIA, ATP9A, SLC35F2, DRAM1, HBB, PLOD3, GPRASP3, DVL3, DHRS2, AOX1, CLEC7A, GJB3, CIAO3, CMPK1, ST6GAL1, GNRHR, NQO2, CXCR5, HTR3A, PARD3, PRKAR1A, FOXG1, HLA-DMA, EDN1, CYP3A43,
OLFML2B, CETN3, KERA, ZNF83, DDX3X, TMEM109, BAD, ARFGAP1, FLI1, RHOA, SESN1, KCNS1, ARHGAP33, ATP2B2, CA14, POLD4, CCDC25, ALDOA, TICAM1, CD320
